Sodium Salicylate_A498
Homo sapiens, Harmonizome dataset Tahoe Therapeutics Tahoe 100M Perturbation Atlas

Sodium Salicylate perturbation in A498 cell line (Tahoe Therapeutics)

Set type: drug perturbation
Association: gene-drug perturbation associations by differential expression of gene following drug perturbation
Measurement: gene expression by RNA-seq

Increased expression (100):
- MYH9 (myosin heavy chain 9)
- IGFBP3 (insulin like growth factor binding protein 3)
- CSF1 (colony stimulating factor 1)
- MSN (moesin)
- NAV2 (neuron navigator 2)
- HIVEP2 (HIVEP zinc finger 2)
- PLEC (plectin)
- FTH1 (ferritin heavy chain 1)
- P4HB (prolyl 4-hydroxylase subunit beta)
- PAX8 (paired box 8)
- KCNMA1 (potassium calcium-activated channel subfamily M alpha 1)
- ADAM9 (ADAM metallopeptidase domain 9)
- VEGFA (vascular endothelial growth factor A)
- TPM3 (tropomyosin 3)
- HSP90AA1 (heat shock protein 90 alpha family class A member 1)
- HSP90AB1 (heat shock protein 90 alpha family class B member 1)
- UBA6 (ubiquitin like modifier activating enzyme 6)
- SEPTIN9 (septin 9)
- PHLDA1 (pleckstrin homology like domain family A member 1)
- TGM2 (transglutaminase 2)
- RND3 (Rho family GTPase 3)
- GPRC5A (G protein-coupled receptor class C group 5 member A)
- YWHAG (tyrosine 3-monooxygenase/tryptophan 5-monooxygenase activation protein gamma)
- FMNL2 (formin like 2)
- YWHAQ (tyrosine 3-monooxygenase/tryptophan 5-monooxygenase activation protein theta)
- TRIO (trio Rho guanine nucleotide exchange factor)
- SOD2 (superoxide dismutase 2)
- NRIP1 (nuclear receptor interacting protein 1)
- APLP2 (amyloid beta precursor like protein 2)
- NOTCH2 (notch receptor 2)
- TNIP1 (TNFAIP3 interacting protein 1)
- CADM1 (cell adhesion molecule 1)
- KMT2E (lysine methyltransferase 2E (inactive))
- OPTN (optineurin)
- SERPINE1 (serpin family E member 1)
- SPTBN1 (spectrin beta, non-erythrocytic 1)
- COG6 (component of oligomeric golgi complex 6)
- PDIA3 (protein disulfide isomerase family A member 3)
- SPARC (secreted protein acidic and cysteine rich)
- FLNA (filamin A)
- TLN1 (talin 1)
- EIF4G1 (eukaryotic translation initiation factor 4 gamma 1)
- ELOVL5 (ELOVL fatty acid elongase 5)
- MACF1 (microtubule actin crosslinking factor 1)
- RHBDF2 (rhomboid 5 homolog 2)
- RNPS1 (RNA binding protein with serine rich domain 1)
- ECPAS (Ecm29 proteasome adaptor and scaffold)
- HDGF (heparin binding growth factor)
- POTEF (POTE ankyrin domain family member F)
- COL5A1 (collagen type V alpha 1 chain)
- ZSWIM6 (zinc finger SWIM-type containing 6)
- KDM6A (lysine demethylase 6A)
- HDAC9 (histone deacetylase 9)
- HMGCS1 (3-hydroxy-3-methylglutaryl-CoA synthase 1)
- EGFR (epidermal growth factor receptor)
- KTN1 (kinectin 1)
- MYADM (myeloid associated differentiation marker)
- COPA (coat protein complex I subunit alpha)
- SETD5 (SET domain containing 5)
- WNK1 (WNK lysine deficient protein kinase 1)
- STOM (stomatin)
- TNS1 (tensin 1)
- GLS2 (glutaminase 2)
- CDK6 (cyclin dependent kinase 6)
- XPO1 (exportin 1)
- RPL3 (ribosomal protein L3)
- SPAG9 (sperm associated antigen 9)
- PGM3 (phosphoglucomutase 3)
- TIMP2 (TIMP metallopeptidase inhibitor 2)
- PML (PML nuclear body scaffold)
- AHNAK (AHNAK nucleoprotein)
- RUNX1 (RUNX family transcription factor 1)
- INTS6 (integrator complex subunit 6)
- SUCO (SUN domain containing ossification factor)
- TNFAIP2 (TNF alpha induced protein 2)
- TSC22D2 (TSC22 domain family member 2)
- IQGAP1 (IQ motif containing GTPase activating protein 1)
- GSPT1 (G1 to S phase transition 1)
- BRD4 (bromodomain containing 4)
- HYOU1 (hypoxia up-regulated 1)
- CPEB2 (cytoplasmic polyadenylation element binding protein 2)
- FBRS (fibrosin)
- NFKBIA (NFKB inhibitor alpha)
- ARHGAP26 (Rho GTPase activating protein 26)
- RNASE1 (ribonuclease A family member 1, pancreatic)
- ABTB2 (ankyrin repeat and BTB domain containing 2)
- MCL1 (MCL1 apoptosis regulator, BCL2 family member)
- CYLD (CYLD lysine 63 deubiquitinase)
- ANO6 (anoctamin 6)
- NFKB1 (nuclear factor kappa B subunit 1)
- ATP13A3 (ATPase 13A3)
- KMT2C (lysine methyltransferase 2C)
- RAD23B (RAD23 nucleotide excision repair protein B)
- MNT (MAX network transcriptional repressor)
- AKAP12 (A-kinase anchoring protein 12)
- ITPR3 (inositol 1,4,5-trisphosphate receptor type 3)
- CTBP2 (C-terminal binding protein 2)
- SLC7A5 (solute carrier family 7 member 5)
- TNRC18 (trinucleotide repeat containing 18)
- USP47 (ubiquitin specific peptidase 47)

Decreased expression (100):
- ASPH (aspartate beta-hydroxylase)
- VIM (vimentin)
- HSPA5 (heat shock protein family A (Hsp70) member 5)
- NAMPT (nicotinamide phosphoribosyltransferase)
- FTL (ferritin light chain)
- TMSB10 (thymosin beta 10)
- HLA-B (major histocompatibility complex, class I, B)
- GLIS3 (GLIS family zinc finger 3)
- GAPDH (glyceraldehyde-3-phosphate dehydrogenase)
- CP (ceruloplasmin)
- ARL6IP1 (ARL6 interacting reticulophagy regulator 1)
- EXT1 (exostosin glycosyltransferase 1)
- TPT1 (tumor protein, translationally-controlled 1)
- EIF1 (eukaryotic translation initiation factor 1)
- TXNRD1 (thioredoxin reductase 1)
- RRBP1 (ribosome binding protein 1)
- CA12 (carbonic anhydrase 12)
- TFPI (tissue factor pathway inhibitor)
- B2M (beta-2-microglobulin)
- AKR1B1 (aldo-keto reductase family 1 member B)
- SLC7A11 (solute carrier family 7 member 11)
- STK17A (serine/threonine kinase 17a)
- UBC (ubiquitin C)
- MDM2 (MDM2 proto-oncogene)
- MT2A (metallothionein 2A)
- RPL26 (ribosomal protein L26)
- LITAF (lipopolysaccharide induced TNF factor)
- RPS24 (ribosomal protein S24)
- CD44 (CD44 molecule (IN blood group))
- TGFA (transforming growth factor alpha)
- OSMR (oncostatin M receptor)
- RAB2A (RAB2A, member RAS oncogene family)
- ARF1 (ARF GTPase 1)
- FRMD4A (FERM domain containing 4A)
- PTMA (prothymosin alpha)
- RPL35A (ribosomal protein L35a)
- TSHZ2 (teashirt zinc finger homeobox 2)
- RPS6 (ribosomal protein S6)
- ACTG1 (actin gamma 1)
- GDF15 (growth differentiation factor 15)
- RPL31 (ribosomal protein L31)
- LDHA (lactate dehydrogenase A)
- PALLD (palladin, cytoskeletal associated protein)
- STAT1 (signal transducer and activator of transcription 1)
- HSPB1 (heat shock protein family B (small) member 1)
- RPLP0 (ribosomal protein lateral stalk subunit P0)
- GARS1 (glycyl-tRNA synthetase 1)
- RPL12 (ribosomal protein L12)
- RPL34 (ribosomal protein L34)
- ACSL4 (acyl-CoA synthetase long chain family member 4)
- RPLP2 (ribosomal protein lateral stalk subunit P2)
- RPS8 (ribosomal protein S8)
- APOL1 (apolipoprotein L1)
- GCC2 (GRIP and coiled-coil domain containing 2)
- HLA-C (major histocompatibility complex, class I, C)
- RPL23 (ribosomal protein L23)
- DDIT4 (DNA damage inducible transcript 4)
- RAD21 (RAD21 cohesin complex component)
- RPS19 (ribosomal protein S19)
- RPLP1 (ribosomal protein lateral stalk subunit P1)
- LOXL2 (lysyl oxidase like 2)
- NF1 (neurofibromin 1)
- MAP3K2 (mitogen-activated protein kinase kinase kinase 2)
- CAVIN1 (caveolae associated protein 1)
- SEMA4B (semaphorin 4B)
- ARPC2 (actin related protein 2/3 complex subunit 2)
- RPS5 (ribosomal protein S5)
- RPL30 (ribosomal protein L30)
- LOC112694756 (uncharaterized LOC112694756)
- IARS1 (isoleucyl-tRNA synthetase 1)
- NR3C1 (nuclear receptor subfamily 3 group C member 1)
- RIC8B (RIC8 guanine nucleotide exchange factor B)
- MTDH (metadherin)
- EHBP1 (EH domain binding protein 1)
- NFE2L2 (NFE2 like bZIP transcription factor 2)
- RPS27A (ribosomal protein S27a)
- VDAC1 (voltage dependent anion channel 1)
- MINDY2 (MINDY lysine 48 deubiquitinase 2)
- GNAS (GNAS complex locus)
- ETV6 (ETS variant transcription factor 6)
- FUS (FUS DNA/RNA binding protein)
- LMAN1 (lectin, mannose binding 1)
- ATP1B1 (ATPase Na+/K+ transporting subunit beta 1)
- H3-3B (H3.3 histone B)
- PTGR1 (prostaglandin reductase 1)
- CHCHD2 (coiled-coil-helix-coiled-coil-helix domain containing 2)
- RPL37 (ribosomal protein L37)
- UGDH (UDP-glucose 6-dehydrogenase)
- IRF2BP2 (interferon regulatory factor 2 binding protein 2)
- RPL37A (ribosomal protein L37a)
- NPC1 (NPC intracellular cholesterol transporter 1)
- CALM2 (calmodulin 2)
- RPL7 (ribosomal protein L7)
- CD63 (CD63 molecule)
- RBM39 (RNA binding motif protein 39)
- RPL36A (ribosomal protein L36a)
- HNRNPH1 (heterogeneous nuclear ribonucleoprotein H1)
- RPL38 (ribosomal protein L38)
- RPS21 (ribosomal protein S21)
- RSL1D1 (ribosomal L1 domain containing 1)
